# CPC008 HT29 6H-kuc104137 kuc104137c-10.0

Organism: Homo sapiens
Source: Enrichr library LINCS L1000 Chem Pert
Set type: genes differentially expressed after treatment with a drug or compound
Resource: https://clue.io/

Up-regulated or higher (17):
EPHB2, ING1, INF2, CCNH, CACTIN, C5, DSG2, ATN1, GNA11, CALM1, CCND2, FAM50A, DSN1, BBS4, C2orf72, NFKBIA, PSORS1C2

Down-regulated or lower (12):
- ATP2B1 (ATPase plasma membrane Ca2+ transporting 1)
- AMDHD2 (amidohydrolase domain containing 2)
- ARHGAP35 (Rho GTPase activating protein 35)
- PNMA2 (PNMA family member 2)
- HFE (homeostatic iron regulator)
- GJB5 (gap junction protein beta 5)
- IFT74 (intraflagellar transport 74)
- AKR1B1 (aldo-keto reductase family 1 member B)
- HADHA (hydroxyacyl-CoA dehydrogenase trifunctional multienzyme complex subunit alpha)
- ARL2BP (ARF like GTPase 2 binding protein)
- HNRNPAB (heterogeneous nuclear ribonucleoprotein A/B)
- AQP1 (aquaporin 1 (Colton blood group))
